Set: Monocrotaline_SNU-423
Species: Homo sapiens
Database: Harmonizome dataset Tahoe Therapeutics Tahoe 100M Perturbation Atlas
Description: Monocrotaline perturbation in SNU-423 cell line (Tahoe Therapeutics)
Set type: drug perturbation
Association: gene-drug perturbation associations by differential expression of gene following drug perturbation
Measurement: gene expression by RNA-seq

Increased expression (100):
SOD2, MYH9, TRIO, HSP90AB1, CADM1, PGK1, FNDC3B, NAV2, DST, MYOF, ZFAND3, FRMD4A, ZNF292, NAP1L1, NPM1, SPAG9, OGA, KCNMA1, PDE10A, USP9X, ITGB1, ATP13A3, TMSB4X, LAMP2, FNIP1,
FMNL2, PABPC1, DCBLD2, ELL2, APP, COL6A3, SQSTM1, UGCG, CD164, EPB41L2, RB1CC1, MACF1, QKI, HDAC9, SMAD3, JMJD1C, AHNAK, SPTBN1, HELZ, TNS3, AKT3, HIVEP2, UBA6, SMG1, PRELID2,
UBC, DENND5A, STAT1, STAG2, RBPJ, ARRDC3, KDM3A, ERO1A, ERBIN, PTPRJ, CTNNA1, ZMIZ1, NAMPT, ABCA1, MXI1, TNIP1, EEF1A1, PLOD2, PPP1R15A, FHIP1A, WTAP, AFF4, IGFN1, IPO7, PPP6R3,
NEDD4L, TRPM7, RPS24, EIF4G2, RLF, GNAI3, MATR3, PICALM, SDK1, EPS8, RICTOR, RBM39, IQGAP1, RND3, PTK2, CNNM2, DYNC1H1, SERINC1, FOXO3, CERT1, TRIP12, RHOBTB3, PJA2, ARID4B, ETS1

Decreased expression (100):
FTL, VIM, TMSB10, GLIS3, RPS19, MT2A, NDRG1, HLA-B, EGR1, IGFBP3, VEGFA, RPLP1, HLA-A, FTH1, CTSD, RPLP2, GAPDH, RPL35A, RPL36, RPL37A, IFITM3, RPS13, TGFBI, RPL36A, S100A9,
IFITM1, GNAS, HMGA2, MKI67, TOP2A, ARL6IP1, PHLDA1, SCD, PTMA, CENPF, RPS17, RPL31, SERPINE1, ENO2, LGALS1, RAI14, RPL7A, RPS8, PALLD, RRBP1, PFN1, ASTN2, BASP1, RPS29, INHBA,
EEF1G, RPS3, RPL18, ZFHX3, SEC62, ISG15, RPL5, ZMYND8, CALR, P4HB, EXT1, SLC38A2, HMGA1, MT1X, NRP1, FOSL1, ID1, MIS18BP1, CYB5R3, CXCL8, ATRX, ITGA2, SMC4, IFI6, RPL38,
LOX, RPS27, TFPI, CDCP1, CDK1, RPS21, SEC61G, ATF4, PRR11, TMBIM6, TUBB4B, IQCJ-SCHIP1, PITPNC1, SETD5, RPL9, CNTN6, SLC16A3, CTNNB1, DDIT4, RPS14, POFUT4, HELZ2, NDUFA1, NGF, GABARAPL2
